Organism: Mus musculus
Source: Enrichr library Drug Perturbations from GEO
Set type: genes differentially expressed after treatment with a drug or compound
Resource: http://www.ncbi.nlm.nih.gov/geo/

Up-regulated or higher (311):
Apobec1, Cldn4, Ms4a7, Il6, Fcgr4, Rnf213, Thbs1, Ccl3, Treml6, Enc1, Gatm, Col1a1, Ckap2, Col3a1, Cxcl10, Ifi205, Col5a2, Lgals1, Zbp1, F13a1, Tgm1, Arg1, Cd80, Rnd3, Tnfrsf12a,
Tnfrsf10b, Serpina3n, Retnla, Lilrb4b, Mthfd2, Ccnb1, Ch25h, Serpina3m, Gpnmb, Siglec1, Pi15, Ccr5, Lgals3, Prg4, Ifi44, Egr2, Adamts4, Mx1, Adgre1, Trim30a, Tnc, Xaf1, Chl1, Bst2, Ccl17,
Emilin2, Serpina3h, Psrc1, Mt1, Nrcam, Sfrp1, Trem1, Irgm1, Ackr3, Plau, Tnip3, Myc, Plac8, Gda, Vsig4, Mmp8, Mest, Wfdc17, Gas7, Cdk1, P4ha3, Adamts12, Csf2rb2, Fcgr2b, C1qc,
Ppa1, Cyp4f18, Tpx2, Timp1, Gjb4, Fkbp5, Lair1, Dglucy, Mmp3, Dusp6, Slc7a11, Dhx58, Ptafr, Slc37a2, Slfn2, Gpr176, Mlkl, Mgp, Cd86, Nlrp1c-ps, Cxcl9, Nnmt, Gfpt2, Oas2, Itga5,
Il1rn, Hexb, Ccr2, Rsad2, Nfil3, C1qb, Hpgds, Vcan, Cpxm1, Tnf, Fcgr3, Brinp1, Tm4sf19, Rtp4, Atp8b1, Lrrc25, Slc11a1, Plekho2, Ncf1, B4galt6, Ifi213, Chsy3, Socs3, Ccl2, Asprv1,
Cxcl13, Cd300lf, Ccl12, Prr11, Ngp, Spry4, Tlr1, Ms4a4a, Slc7a8, Nlgn2, Serpinb2, Abcb1b, Slfn8, Ctss, Col1a2, Ccl7, Sting1, Emilin1, Npl, Fstl1, Ctse, Fcrl2, Ccdc80, Ankrd37, C1qa,
Has2, Msr1, Eda2r, Mmp14, Slc39a14, Tnfsf18, Pla1a, Iigp1b, Cd109, Col6a3, Hmox1, Eln, Ereg, Dpep2, Fabp7, Aoah, Cdkn1a, Il1r2, P2ry6, Rap2b, Ifit3, S100a4, Ifi211, Milr1, Oas1a,
Fos, Cxcl2, Sectm1b, Gm13889, Atf3, Cemip, Clec5a, Fbln2, Col8a1, Ca13, Clec4e, Ccn4, Sbno2, Gdf15, Serpina3f, AI607873, Tnfrsf23, Itgam, Tlr13, Tubb6, Myo7a, Pla2g7, Fn1, Dbn1, 5730408K05Rik,
Sfn, Spp1, Rab3il1, Slc7a5, Cd68, Angptl4, Cers3, Fscn1, Lgals3bp, Usp18, Snai1, Oasl2, Dab2, Tgfbi, Orm1, C5ar1, Ms4a6b, Fcgr1, Ms4a4c, Isg15, Lilrb4a, Acod1, Clec12a, BC023105, Kdelr3,
Clec4a2, Slfn10, Cyp7b1, Cfb, Pappa, Zfp385a, Vav1, Akr1b8, Clca2, Trem2, Rgs4, Ntrk2, Cotl1, Egr1, Serpine1, Sprr1a, Tfpi2, Chrna7, Ifi27l2a, Ccna2, Irf7, Sesn2, Sh3pxd2b, Tarm1, Adm,
Ms4a6d, Ccl9, Lgmn, Oas3, Clec4d, Apoc2, C3ar1, Fgf2, Ltbp2, Stat2, Ms4a6c, Phf11a, Apoe, Anln, Medag, Anxa8, Phlda3, Inhba, Stfa1, Fkbp10, Lox, Lif, Fst, Mboat1, Mt2,
S100a14, Crct1, Cx3cr1, Mx2, Oasl1, Ptger4, Plk1, Hal, Igf1, Areg, Slfn1, Folr2, BC018473, Pgf, Ddias, Osm, Saa3, Mmp19, Coxfa4l3, Selp, Ifit1, Trim30d, Clca1, Gpr84, Tspan4,
Retnlg, Gpr35, Il4ra, Clec4n, Gla, Mafb, Rgs16, Ccr1, Slfn4, Adamts1, Serpinb9b

Down-regulated or lower (289):
2410024N13Rik, 9330159F19Rik, Aass, Abi3bp, Ace2, Acoxl, Acss1, Actc1, Adck1, Adcy8, Adgre4, Adra1a, Agmo, Akap5, Alas2, Aldh6a1, Aox3, Aplnr, Ar, Arhgef38, Atp2a3, Atp6v1b1, Atp6v1c2, Atp7b, AU021092,
Bank1, Bbof1, BC048546, Bex1, Bex4, Bmp6, Bpifb1, C730037M02Rik, Ca3, Calcoco1, Cat, Cbr2, Cd19, Cd209a, Cd79a, Cd79b, Cdh13, Cdh16, Cdkl5, Cep70, Ces1d, Ces1e, Ces1f, Ces2g, Cfap61,
Cfd, Cftr, Chad, Chi3l1, Chrdl1, Cidec, Ckmt2, Clca1, Colgalt2, Colq, Cox7a1, Cox8b, Cped1, Cpm, Cst8, Cstdc2, Cx3cl1, Cxcr5, Cyp1a1, Cyp2a5, Cyp2b10, Cyp2e1, Cyp2f2, Cyp39a1, Cyp4a12b,
Cyp4b1, Cytl1, Dapk2, Dbp, Cr2, Derl3, Dnah6, Dnai3, Dpep1, Ear1, Ear10, Ear12, Ecm2, Ednrb, Egfl6, Elapor1, Enpep, Enpp2, Epb41l4a, Exph5, Fabp1, Faim2, Fam13a, Fcer2a, Fcmr,
Fgf1, Fgfr2, Fgfr4, Fhdc1, Fibin, Fmo3, Fmo5, Gabrp, Glp1r, Glycam1, Gmnc, Gp2, Gpm6a, Gpr155, Grb7, Gria1, Gsta3, Gstm1, Gypa, H2-Ob, Hamp, Hba-a1, Hbb-b1, Hbb-bt, Hc,
Hopx, Hpgd, Hydin, Igfbp2, Igfbp3, Igfbp6, Igh-VX24, Igha, Ighg3, Ighm, Ighv1-26, Ighv1-72, Ighv14-2, Ighv3-6, Igk-V1, Igk-V28, Igkc, Igkj1, Igkv1-117, Igkv1-135, Igkv10-96, Igkv19-93, Igkv4-55, Igkv4-59, Igkv4-68,
Igkv4-70, Igkv4-80, Igkv4-91, Igkv5-43, Igkv6-15, Igkv6-20, Igkv6-23, Igkv8-30, Igkv9-120, Iglv1, Inmt, Itga8, Itih4, Itih5, Itprid1, Jchain, Kcnj13, Kcnj3, Kcnk2, Klf15, Krt79, Lama3, Ldhb, Lepr, Lgi3,
LOC100048884, LOC433053, LOC435333, LOC637260, Lrat, Lrp3, Lrrc17, Lrrc26, Lrrc74b, Ltbp4, Lypd2, Mamdc2, Maob, Mb, Meig1, Mir200b, Mir568, Mme, Mmp15, Ms4a1, Mturn, Muc5ac, Muc5b, Mup2, Mup7,
Myh6, Myl4, Myl7, Mzb1, Naaladl2, Nckap5, Npr3, Npw, Nr1d1, Ear2, Nrn1, Ociad2, Ogn, Olfml2a, Pax5, Pcolce2, Pcp4l1, Pde8b, Pdk2, Pdzd2, Phactr1, Pigr, Pla2g1b, Pla2g2d, Plce1,
Pof1b, Pon1, Pou2af1, Ppbp, Ppil6, Prmt8, Rasgrf2, Reps2, Rgs22, Rmdn2, Rnf186, Rsph4a, Rtkn2, S100g, Scgb1c1, Scgb3a1, Scgb3a2, Scnn1b, Scube2, Sec14l4, Sema3b, Semg1, Slc10a5, Slc16a11, Mup1,
Slc38a5, Slc44a3, Slc4a1, Slc4a5, Slc5a12, Slc6a20a, Slc6a4, Smad9, Sntb1, Stmn2, Sult1d1, Svs5, Tbata, Tbc1d30, Tent5c, Tfcp2l1, Tff2, Thbs3, Tinag, Tmeff2, Tmem100, Tmem232, Tmt1a2, Tmt1a3, Tnni3,
Tnxb, Tppp3, Trpm6, Tspan15, Tspan18, Tst, Tstd2, Ttc6, V165-D-J-C mu, Vnn3, Vpreb3, Vsnl1, Zfp931, Zfp975

Gene list: bleomycin DB00290 mouse GSE43695 sample 3104
Study: GSE43695
